Set: ENTPD5
Species: Homo sapiens
Database: Harmonizome dataset CM4AI KOLF21J CRISPRi Gene Perturbation Atlas
Description: ectonucleoside triphosphate diphosphohydrolase 5. The protein encoded by this gene is similar to E-type nucleotidases (NTPases)/ecto-ATPase/apyrases. NTPases, such as CD39, mediate catabolism of extracellular nucleotides. ENTPD5 contains 4 apyrase-conserved regions which is characteristic of NTPases. [provided by RefSeq, Jan 2009] (NCBI Entrez Gene Database, 957)
Set type: gene perturbation
Association: gene-gene perturbation associations by differential expression of gene A following perturbation of gene B
Measurement: gene expression by RNA-seq

Increased expression (242):
MAG, PARP3, DNAJC5B, TP73, HEATR9, SPINK4, CX3CL1, TNFRSF6B, NXPH4, NXPH3, PGAM4, GOT1L1, IL11RA, XPNPEP2, CLDN5, ARL5C, PTPRQ, ACOT7, LIPK, FAM153A, SYCP1, TAS2R5, WEE2, COL19A1, ADRB2,
CAPNS2, SOX14, ADGB, GCKR, CXCL1, ADAMTSL5, GNAT3, PHYHIPL, MEIKIN, GMNC, COL15A1, NAA11, ZNF491, C11orf86, MUSK, SSTR1, UNC13C, GRXCR2, AZGP1, GSTM5, VSTM2A, APOA2, OLIG2, ASB12, SCNN1G,
B3GNT8, CACNA1S, LY6S, H2BC3, CCDC198, CCN3, PHF24, GNGT2, ELFN2, AVPR1B, LOC107986837, DUSP8, DNAAF1, CHCT1, CBY2, CFAP276, SPEGNB, STRIT1, ADAMTSL4-AS2, TNS1-AS1, CIMIP3, LOC122526780, CTXND1, ACP7, AKAIN1,
IHO1, POM121L2, OTOR, KRT81, GPR37L1, COX8C, GDF7, PLEK2, NR0B1, CACNG2, OVOL1, S100B, IFNL3, C1QTNF2, ZNF441, MYL10, DOK7, KRT80, FIMP1, FMO1, MLN, FOXN4, GIPR, MYZAP, TMPRSS6,
ASB9, WNT16, CCK, GH2, TSPAN32, TMEM150B, GNG8, CASQ1, KCNC2, TSPAN19, AURKC, ALAS2, DUSP26, PRSS51, DMTN, ZNF835, GH1, ROM1, EPX, LPAR5, MC5R, MAPK11, KCNV1, CD177, LRRC46,
CCL25, TMEM132E, ITGA10, GLRB, ANKRD55, FLRT3, DMRT2, NTN5, NR5A1, PENK, BCL2L15, PTPN20, ASTL, SLC25A34, ACCSL, POF1B, EFCC1, TNR, CREG2, TTC9B, HCLS1, ZNF596, MOS, RAMP3, GOLGA8K,
CFP, LEP, SGCA, SNAI2, FCER1G, MROH2A, NLRP7, PANO1, DDX53, ITGAL, IL2RB, TAS2R13, SIDT1, IL18R1, PHACTR3, ANKRD45, BOLA2, AOC1, TGM4, ATP6V0D2, CLCA4, DEFB134, LRRC74A, HEPACAM, RHAG,
MMP10, MMP13, MT1A, EVI2A, NBPF3, DPRX, NDUFA2, TXNDC5, MT1F, L1CAM, TMEM235, ATF2, DBF4, HIRIP3, DHX58, ERGIC3, LYSMD1, MRTFB, APC, PTPA, ARL9, PGAM1, NGFR, HEXD, LMBR1L,
GIP, ZNF442, DUOX1, MYL6, DNAJC5G, LRRC47, ABHD1, CHRAC1, CCR10, DTL, MPHOSPH9, FAM124B, C6orf89, RARS1, MSI1, ZNF445, PDPR, TCHP, RIBC2, C1R, PHETA1, B3GNT4, SLC14A2, ASPG, UBE2I,
TELO2, VPS37C, BASP1, ZNF485, MAN2C1, DNM1L, ELOA, FAM221A, GGT7, MAPKAPK2, ARID1A, PRKCSH, MBLAC2, APIP, FOXK1, PNRC2, EIF4B

Decreased expression (132):
CCDC68, LHX1, NPB, IL23A, PRH1-TAS2R14, MAFA, PRCD, MC1R, CSMD3, ABHD15, ABO, C1QL2, KIAA0232, PTPRR, MTERF2, GUCY2D, CBY3, MCOLN3, LRRIQ4, CHRNG, MAMSTR, CSNK2A3, RPH3A, ZNF582, ZNF99,
ABCG2, RNF128, DYNLT2, GPR18, OR2F1, NOTCH4, SFRP5, CPLANE2, ABCB4, PLIN4, MCHR1, PNMA8B, PRSS3, RSPH9, CIROZ, ALS2CL, LOC124902436, PLCE1, BEND6, OPN1SW, RFX5, TANC1, RSPO2, ADCY2, CLGN,
ASAP1, CLEC2L, STAT4, CD72, EIF5, SPIRE1, MCC, KLK10, AFAP1L2, USP13, ARL11, KCTD11, HAPLN1, TMEM131, SLITRK4, IGFBP5, SCTR, CADM3, BST1, RUMY1, C11orf71, PSENEN, SGTB, ABHD16A, DEGS1,
RNF19A, ELOVL4, ZNF587, E2F5, DNAH7, LIG4, VCL, PLEKHA4, SLC16A4, PLA2G4A, INSIG2, SV2C, ANKRD44, MAGEL2, SOX6, CCDC191, HSDL2, TNFRSF10A, PEX12, EPHX4, UNC5A, NPC1, RNF214, ZNF184, AKT1S1,
TXN2, SFT2D1, CALCB, MBD3, FBXO25, ANKH, B3GALNT2, CBLC, RLIG1, NMNAT1, OCEL1, TTC9C, SNAI3, SASH1, RSBN1L, PHC2, PAXIP1, SLC66A2, ANKRD49, KANSL3, CBL, FAT4, UBAP2L, TMEM8B, DHDDS,
SOX10, TNFRSF11A, FA2H, PPP1R37, DPP6, NUMB, CACHD1
